GSE101722 ProinflamCytokines Mm Islet
Homo sapiens, Enrichr library Diabetes Perturbations GEO 2022

Study: GSE101722
Set type: genes differentially expressed in disease samples or models against controls
Resource: https://appyters.maayanlab.cloud/#/Gene_Expression_T2D_Signatures

Up-regulated or higher (215):
A1CF, AARD, AASS, ABCC12, ABCD2, ADAM22, ADAMTS18, ADAMTSL2, ADRB1, ALDOB, ANGPTL7, ANKRD34C, AOC3, APOA5, APOF, AQP4, ARG1, ARX, ASPM, ASPN, ATP1B2, AVPR1B, B3GALT2, BHLHA15, BMP3,
BMPR1B, C1QTNF5, C6, CACNA1G, CACNA2D2, CACNG4, CALB1, CAPN9, CBLN4, CC2D2A, CCNA2, CCNB1, CD248, CD300LG, CDH8, CDO1, CFI, CILP, CIMIP2A, CIT, CLDN6, CLDN9, COL12A1, COL15A1, COL1A1,
COL1A2, COL3A1, COL6A3, COL8A2, CORIN, CTHRC1, CTXN2, CX3CR1, DAZL, DDC, DNAH11, DNAJC22, DPP10, DSCAM, E2F2, EDN2, EDN3, EFCC1, EFNB3, EMCN, EPHA3, ETV1, EXOC3L2, FAM20A, FAM217A,
FAM81A, FBP1, FER1L6, FEV, FMO2, FMOD, FNDC5, FOXN1, FREM2, FRZB, G6PC2, GABRG1, GALNT13, GALR1, GCG, GDF10, GFRA1, GLB1L2, GPBAR1, GPIHBP1, GPR119, GPR179, GPX3, GRIA2, HAPLN1,
HAPLN2, HCAR1, HEYL, HHATL, HNMT, HS3ST6, IGSF10, IGSF21, IRX1, IRX2, KBTBD11, KCNAB3, KCNF1, KCNH5, KCNIP3, KCNK16, KCNK3, KDM2B, KIRREL2, KL, KLB, KLHL13, KLHL33, KLHL38, LGALS12,
LMO3, LRRN2, LRRTM2, LRRTM4, LUZP2, MAFA, MAP3K19, MC4R, MFAP2, MGP, MSTN, MYADML2, MYL9, NDST4, NEUROG3, NIPAL1, NME9, NPHP4, NTRK2, NUDT10, NUDT11, NXPH1, OLFM3, OLFML2A, OTOF,
OXTR, P2RY12, PBK, PCDHB6, PDK4, PDX1, PEG10, PIEZO2, PLD6, PLEKHH2, PLK5, PLPPR1, POU3F4, POU6F2, PPP1R17, PRLR, PROC, PROM2, PRSS23, PTPRB, PTPRD, PXYLP1, PYY, RBM20, RBP3,
RCN3, RHBDL1, RHD, RIMBP3, RXFP2, SACK1D, SEC14L4, SERPIND1, SERTM1, SFRP5, SLC24A5, SLC27A2, SLC2A2, SLC38A5, SLITRK6, SMARCA1, SORCS2, SPON2, SST, SSTR2, ST6GALNAC6, SYT3, TERT, TH, TMEM154,
TPO, TRPA1, TTR, TUBB1, UCN3, UPK3A, VSIG1, VSNL1, VWA5B1, VWA5B2, VWDE, WDR6, WDR90, WNK3, ZBED6

Down-regulated or lower (168):
MMP13, GADD45B, FGA, SLC6A14, TAP1, CXCL2, ALOX12, SLC26A4, ST3GAL1, SLAMF8, LTF, TIFA, LONRF3, OAS2, RHBG, MX2, TM4SF5, XDH, RNF222, MX1, GBP4, DHX58, TNF, IFIT3, APOBR,
CD74, IDO2, MAB21L3, TRIM31, GPHB5, IFIT1, SP100, C3, CCL8, STAT1, ORM1, MYO18B, STBD1, IL21, SAA1, RTP4, CXCL5, RSAD2, MYLK2, BST1, DDIT3, UBD, KSR1, PSMB9, CXCL1,
PLET1, MNDA, ZBP1, MLKL, LTB, ACOD1, CEMIP, CSF3, CRISPLD2, ISG15, NOS2, IL15, ZC3H12A, WFDC2, PGLYRP2, CXCL11, APOL6, HPX, GBP3, GBP7, XAF1, HAMP, NLRC5, ATP13A4, PLEKHS1,
KRT6B, IL19, CCDC33, STC2, ADM, ARHGAP8, UBE2L6, GBP6, PTGS2, ASPG, SERPINB2, TRIM17, PFKFB3, HSPA1A, MMP3, CXCL9, CD40, CCL2, CLEC2D, CP, IRF7, IFITM1, CFB, IL33, HTRA4,
PSMB8, HSPA1B, GBP5, TNFAIP3, VSTM2B, IL27, IL6, S100A8, CCL7, STOM, SYNC, BATF2, LCN2, CH25H, SP110, SPRR1A, HRH1, TMEM140, ATF3, IDO1, NEURL3, WNT7B, SOCS1, IL1B, BST2,
LRG1, IL7, MUC13, CNTN5, HERC6, ICAM1, TNIP3, ANXA10, LAMA3, TRIM15, IFIT2, MMP7, MCOLN2, MMP10, IL4I1, PRR29, STEAP4, CXCL10, IFNL3, CLEC4E, TRAF1, OAS3, OVOL1, GNA14, CXCL3,
SAA2, ACOX2, IFNL2, GBP2, PGLYRP1, SMPDL3B, CASP1, CIITA, CASP4, SH2D4B, LGALS9, SLPI, S100A9, CD274, HEPACAM, TMEM132E, IFI44, FAS
